HPS3
Homo sapiens, CM4AI KOLF21J CRISPRi Gene Perturbation Atlas, Harmonizome

Up-regulated genes (253):
AANAT, ABCA8, ABCG5, ABHD17C, ACOT12, ADAM29, ADRA1B, ADRB3, AKR7A3, ALDOB, ALPG, ANK3, ANKS4B, ANXA8, APOL6, AQP11, ASB5, ASCL2, ASCL3, ASGR2, BATF, BCL2L15, BDKRB1, BFSP1, BPI,
BPIFC, C1QTNF9, C20orf204, C9orf57, CA13, CAPN14, CARD9, CATSPERZ, CBR1, CCNDBP1, CD3D, CD8B, CEBPE, CERS4, CERS6, CFAP53, CFHR3, CHRNB3, CIITA, CLEC18B, CLEC5A, CLIC5, CNTNAP4, COL9A1, COQ2,
COXFA4L3, CPEB1, CRYBB2, CRYGN, CSNK2A2IP, CTAGE15, CTXN2, CYP2A13, DEFB125, DIO3, DYNLRB1, E2F1, EDDM3A, EDEM3, ELSPBP1, EMCN, EPCIP, EPS8, EVPL, EZHIP, FAM131C, FCN3, FEM1A, FETUB, FGF7,
FGF8, FGL1, FKBP9, FPR1, FRG2C, FUT8, GALNT18, GATA3, GC, GIMAP4, GML, GNAT3, GOLGA8M, GPR12, GPR26, GPR75, GRAP2, GSTM5, GTPBP10, H4C14, HBG2, HCLS1, HES7, HRAS, HS3ST4,
IFT57, IGFBPL1, IL33, IL4I1, INSRR, IQCJ, IRF8, ITIH6, KCNT1, KCNV1, KDM3B, KLHL22, KLHL6, KLK15, KNSTRN, KRT17, KRT222, LAPTM5, LCN12, LDHAL6B, LGALS2, LHX5, LRRD1, LRRIQ4, MAGEB1,
MED15, MLC1, MS4A14, MT2A, MTSS2, MTTP, MYL10, MYO16, N4BP2L2, NALF1, NCF4, NCR3LG1, NEU4, NEXMIF, NHLRC4, NIM1K, NPBWR1, NPHS2, NR1I3, NTRK1, OR2A2, OR4M2, OR51I1, OR52A5, OR52I2,
P2RY8, PADI6, PAGE2, PAGE4, PALD1, PAMR1, PANO1, PAX2, PCDHGA3, PGAM4, PICK1, PLEK2, PLTP, POM121L2, PPEF2, PPM1E, PPP1R3A, PRAP1, PRB1, PRR4, PSG9, PTGER1, PTGER2, PTPRH, PTPRQ,
RAX, RBFOX1, REN, RGPD4, RGS18, RIBC1, RNASE10, ROPN1L, RSPO3, SCEL, SELP, SIGLEC7, SIM2, SLC22A14, SLC22A16, SLC25A31, SLC26A4, SLC27A4, SLC30A4, SLC37A2, SLC5A6, SLC6A2, SLC7A4, SMIM22, SOST,
SP100, SPAG8, SPATA31C1, SPATA31G1, SPATA9, SPEF1, SPINK14, SPOCK2, SPRR1B, SRD5A1, SRGN, SSH3, ST18, STAP1, STX18, SULT1B1, SULT6B1, SVIP, SYCP2, TAGAP, TAS2R10, TGM7, THPO, THSD8, TLX3,
TMEM204, TMEM63C, TMPRSS15, TPTE, TRIM10, TRIM68, TRIP4, TSPAN8, TTC1, TTC13, TXNDC15, UBA7, UCP1, ULBP1, UPF1, UPK3A, VMO1, VN1R1, VSX2, WASHC2C, WFDC1, WNT8A, ZACN, ZNF251, ZNF575,
ZNF611, ZNF831, ZPLD1
